# AA-47-MP58_1uM

Organism: Homo sapiens
Source: Harmonizome dataset NIBR DRUG-seq U2OS MoA Box Gene Expression Profiles
Set type: drug perturbation
Association: gene-drug perturbation associations by differential expression of gene following drug perturbation
Measurement: gene expression by RNA-seq

Dose=1uM, 1-Methylcyclopropyl 4-(((6-(4-(methylsulfonyl)piperazin-1-yl)pyridin-3-yl)oxy)methyl)piperidine-1-carboxylate targeting GPR119 (Novartis, 66905111)

Increased expression (14):
APRT, RPL23, NME1, DDTL, RNASEH2C, TUBA1B, ATP5PO, CISD1, COX7C, FAU, MRPL52, RPL19, RPS15A, RPS9

Decreased expression (4):
GAREM2, APTX, MAFK, OGA

Link: https://pubchem.ncbi.nlm.nih.gov/compound/66905111
